Organism: Homo sapiens
Source: Harmonizome dataset PerturbAtlas Signatures of Differentially Expressed Genes for Gene Perturbations
Set type: gene perturbation
Association: gene-gene perturbation associations by differential expression of gene A following perturbation of gene B
Measurement: gene expression by RNA-seq

Increased expression (100):
- ESM1 (endothelial cell specific molecule 1)
- WNT5A (Wnt family member 5A)
- EPAS1 (endothelial PAS domain protein 1)
- CCL2 (C-C motif chemokine ligand 2)
- IGFBP3 (insulin like growth factor binding protein 3)
- CCN2 (cellular communication network factor 2)
- OXTR (oxytocin receptor)
- CASK (calcium/calmodulin dependent serine protein kinase)
- ANKRD1 (ankyrin repeat domain 1)
- TNFAIP2 (TNF alpha induced protein 2)
- TNFAIP3 (TNF alpha induced protein 3)
- SLC7A2 (solute carrier family 7 member 2)
- CXCL8 (C-X-C motif chemokine ligand 8)
- BIRC3 (baculoviral IAP repeat containing 3)
- JAG1 (jagged canonical Notch ligand 1)
- VCAM1 (vascular cell adhesion molecule 1)
- CLDN11 (claudin 11)
- BAZ1A (bromodomain adjacent to zinc finger domain 1A)
- THBS1 (thrombospondin 1)
- MMP1 (matrix metallopeptidase 1)
- PTGS2 (prostaglandin-endoperoxide synthase 2)
- CFLAR (CASP8 and FADD like apoptosis regulator)
- LIPG (lipase G, endothelial type)
- CSRP1 (cysteine and glycine rich protein 1)
- ICAM1 (intercellular adhesion molecule 1)
- IL1B (interleukin 1 beta)
- PITX3 (paired like homeodomain 3)
- ADAMTS9 (ADAM metallopeptidase with thrombospondin type 1 motif 9)
- SAT1 (spermidine/spermine N1-acetyltransferase 1)
- CRIM1 (cysteine rich transmembrane BMP regulator 1)
- SLC7A11 (solute carrier family 7 member 11)
- FOXO1 (forkhead box O1)
- SMURF2 (SMAD specific E3 ubiquitin protein ligase 2)
- RUNX3 (RUNX family transcription factor 3)
- CLDN1 (claudin 1)
- LITAF (lipopolysaccharide induced TNF factor)
- BIRC2 (baculoviral IAP repeat containing 2)
- MEIS1 (Meis homeobox 1)
- DRAM1 (DNA damage regulated autophagy modulator 1)
- BAMBI (BMP and activin membrane bound inhibitor)
- PCDH17 (protocadherin 17)
- HHIP (hedgehog interacting protein)
- CD69 (CD69 molecule)
- AMIGO2 (adhesion molecule with Ig like domain 2)
- SMAD3 (SMAD family member 3)
- TFAP2A (transcription factor AP-2 alpha)
- RNF150 (ring finger protein 150)
- NEDD9 (neural precursor cell expressed, developmentally down-regulated 9)
- COL4A1 (collagen type IV alpha 1 chain)
- TLE3 (TLE family member 3, transcriptional corepressor)
- IGFBP5 (insulin like growth factor binding protein 5)
- PLK2 (polo like kinase 2)
- NFKB1 (nuclear factor kappa B subunit 1)
- CRYAB (crystallin alpha B)
- ETS1 (ETS proto-oncogene 1, transcription factor)
- CD274 (CD274 molecule)
- TSLP (thymic stromal lymphopoietin)
- EDN1 (endothelin 1)
- SRGN (serglycin)
- GDF15 (growth differentiation factor 15)
- GATA2 (GATA binding protein 2)
- PIM3 (Pim-3 proto-oncogene, serine/threonine kinase)
- JCAD (junctional cadherin 5 associated)
- HDAC9 (histone deacetylase 9)
- COL4A2 (collagen type IV alpha 2 chain)
- TCIM (transcriptional and immune response regulator)
- COL6A3 (collagen type VI alpha 3 chain)
- PVR (PVR cell adhesion molecule)
- HBEGF (heparin binding EGF like growth factor)
- PCDHB5 (protocadherin beta 5)
- SAMD4A (sterile alpha motif domain containing 4A)
- ARHGDIB (Rho GDP dissociation inhibitor beta)
- NAV3 (neuron navigator 3)
- LAMC2 (laminin subunit gamma 2)
- DSC2 (desmocollin 2)
- SLC38A1 (solute carrier family 38 member 1)
- TRIM55 (tripartite motif containing 55)
- CCDC9B (coiled-coil domain containing 9B)
- CD83 (CD83 molecule)
- IL1A (interleukin 1 alpha)
- EFNA1 (ephrin A1)
- NEDD4L (NEDD4 like E3 ubiquitin protein ligase)
- TMEM132A (transmembrane protein 132A)
- DUSP1 (dual specificity phosphatase 1)
- SLC12A7 (solute carrier family 12 member 7)
- EFEMP1 (EGF-like fibulin extracellular matrix protein 1)
- FAM177A1 (family with sequence similarity 177 member A1)
- FOXL1 (forkhead box L1)
- FSTL3 (follistatin like 3)
- DTX4 (deltex E3 ubiquitin ligase 4)
- FAM107B (family with sequence similarity 107 member B)
- CITED4 (Cbp/p300 interacting transactivator with ED-rich tail 4)
- TXNRD1 (thioredoxin reductase 1)
- SEMA3F (semaphorin 3F)
- BPGM (bisphosphoglycerate mutase)
- CTSZ (cathepsin Z)
- ITGA2 (integrin subunit alpha 2)
- AMOTL2 (angiomotin like 2)
- ATP13A3 (ATPase 13A3)
- SLIT2 (slit guidance ligand 2)

Decreased expression (100):
NR2F2 ACTG2 SLC20A1 ARHGAP29 TGFBI FBLN2 HAS2 SEMA7A S100A6 FN1 PTGS1 VEGFA ANPEP TRH COL1A2 CRABP2 ENPP1 COL1A1 PLXNA4 NFKBIA SYT11 HTRA1 THBS2 LTBP2 PDGFRA
CDCP1 GFPT2 GREM1 IRS1 CAD SPOCK1 KCNG1 COLEC12 NES ADAM12 PCOLCE PAX8 THBD COL5A2 COL5A1 LRP1 DAB2 ITGA10 LTBP1 PEX5L NR2F1 SNED1 PRRX1 PCDHGB4 FZD1
ENPP2 ITGA7 NDRG1 PRDM8 PYCR1 DCHS1 DUSP4 TENM2 COL16A1 TIMP1 SH2B3 WWTR1 MMP14 CEL HSPB6 KCNK3 HMOX1 FAM20C ZFHX4 MAP1B SDC1 CEP170 ST6GAL2 TNNT1 MAP4K4
CCDC80 DNM1 FHL1 MMP2 CDH6 STC1 TRPS1 PPP1R14A PSMG3 WNT5B GMNN TGFBR2 HAPLN1 PLD3 CXXC5 TNRC18 CTSB LAMTOR3 CDC42EP3 WDR72 ZCCHC9 ANGPTL4 SAMD11 NETO2 EPS8

Gene set: Perturb_5574_KO_NFKBIA_SRP149723
KO perturbation targeting NFKBIA in ES-derived mesenchymal stem cells cell (Study accession: SRP149723) (PerturbAtlas)
